Gene set: AT7519_LS 180
Species: Homo sapiens
Database: Harmonizome dataset Tahoe Therapeutics Tahoe 100M Perturbation Atlas
Description: AT7519 perturbation in LS 180 cell line (Tahoe Therapeutics)
Set type: drug perturbation
Association: gene-drug perturbation associations by differential expression of gene following drug perturbation
Measurement: gene expression by RNA-seq

Increased expression (100):
- SLC12A2 (solute carrier family 12 member 2)
- GAPDH (glyceraldehyde-3-phosphate dehydrogenase)
- FAT1 (FAT atypical cadherin 1)
- HSP90B1 (heat shock protein 90 beta family member 1)
- KRT8 (keratin 8)
- SPTBN1 (spectrin beta, non-erythrocytic 1)
- EEF2 (eukaryotic translation elongation factor 2)
- LGR4 (leucine rich repeat containing G protein-coupled receptor 4)
- FTH1 (ferritin heavy chain 1)
- PABPC1 (poly(A) binding protein cytoplasmic 1)
- LMO7 (LIM domain 7)
- LDHA (lactate dehydrogenase A)
- TXNIP (thioredoxin interacting protein)
- ITGA6 (integrin subunit alpha 6)
- EEF1A1 (eukaryotic translation elongation factor 1 alpha 1)
- CALR (calreticulin)
- CEMIP (cell migration inducing hyaluronidase 1)
- B2M (beta-2-microglobulin)
- P4HB (prolyl 4-hydroxylase subunit beta)
- TRIM2 (tripartite motif containing 2)
- HSP90AA1 (heat shock protein 90 alpha family class A member 1)
- HSP90AB1 (heat shock protein 90 alpha family class B member 1)
- MUC13 (mucin 13, cell surface associated)
- AFF1 (ALF transcription elongation factor 1)
- DSPP (dentin sialophosphoprotein)
- PELI1 (pellino E3 ubiquitin protein ligase 1)
- PDZD8 (PDZ domain containing 8)
- RNF145 (ring finger protein 145)
- PDIA3 (protein disulfide isomerase family A member 3)
- P4HA1 (prolyl 4-hydroxylase subunit alpha 1)
- GOLGA4 (golgin A4)
- VEGFA (vascular endothelial growth factor A)
- CEMIP2 (cell migration inducing hyaluronidase 2)
- ENO1 (enolase 1)
- SLC2A1 (solute carrier family 2 member 1)
- ATP2B1 (ATPase plasma membrane Ca2+ transporting 1)
- POTEF (POTE ankyrin domain family member F)
- PKM (pyruvate kinase M1/2)
- NFAT5 (nuclear factor of activated T cells 5)
- LOC102724023 (glutamine amidotransferase class 1 domain containing 3B)
- ITPR2 (inositol 1,4,5-trisphosphate receptor type 2)
- EPS8 (EGFR pathway substrate 8, signaling adaptor)
- USP6NL (USP6 N-terminal like)
- TGFBR2 (transforming growth factor beta receptor 2)
- SHROOM3 (shroom family member 3)
- TPD52 (tumor protein D52)
- UBE2H (ubiquitin conjugating enzyme E2 H)
- MED13L (mediator complex subunit 13L)
- PTBP3 (polypyrimidine tract binding protein 3)
- TPM3 (tropomyosin 3)
- GAREM1 (GRB2 associated regulator of MAPK1 subtype 1)
- BRD2 (bromodomain containing 2)
- TNFRSF10B (TNF receptor superfamily member 10b)
- SOX9 (SRY-box transcription factor 9)
- CD44 (CD44 molecule (IN blood group))
- FAM13A (family with sequence similarity 13 member A)
- CLCN3 (Cl-/H+ antiporter 3)
- KMT2E (lysine methyltransferase 2E (inactive))
- EXT1 (exostosin glycosyltransferase 1)
- TSC22D1 (TSC22 domain family member 1)
- MED13 (mediator complex subunit 13)
- FOXP1 (forkhead box P1)
- TGFBR3 (transforming growth factor beta receptor 3)
- PDIA4 (protein disulfide isomerase family A member 4)
- PUM2 (pumilio RNA binding family member 2)
- HNRNPA1 (heterogeneous nuclear ribonucleoprotein A1)
- ZNF292 (zinc finger protein 292)
- FHIP1A (FHF complex subunit HOOK interacting protein 1A)
- BNIP3L (BCL2 interacting protein 3 like)
- PDIA6 (protein disulfide isomerase family A member 6)
- MUC6 (mucin 6, oligomeric mucus/gel-forming (gene/pseudogene))
- WAC (WW domain containing adaptor with coiled-coil)
- CDH17 (cadherin 17)
- CRIM1 (cysteine rich transmembrane BMP regulator 1)
- PUM1 (pumilio RNA binding family member 1)
- STT3B (STT3 oligosaccharyltransferase complex catalytic subunit B)
- CTNNB1 (catenin beta 1)
- NEBL (nebulette)
- RBPJ (recombination signal binding protein for immunoglobulin kappa J region)
- ATP1A4 (ATPase Na+/K+ transporting subunit alpha 4)
- AKAP13 (A-kinase anchoring protein 13)
- RPL3 (ribosomal protein L3)
- ARL15 (ARF like GTPase 15)
- SPTAN1 (spectrin alpha, non-erythrocytic 1)
- ANK3 (ankyrin 3)
- PCBP2 (poly(rC) binding protein 2)
- LRP6 (LDL receptor related protein 6)
- MYH9 (myosin heavy chain 9)
- CANX (calnexin)
- MBNL2 (muscleblind like splicing regulator 2)
- HSPA8 (heat shock protein family A (Hsp70) member 8)
- MYO5B (myosin VB)
- TBL1XR1 (TBL1X/Y related 1)
- RHPN2 (rhophilin Rho GTPase binding protein 2)
- SVIL (supervillin)
- NPM1 (nucleophosmin 1)
- NCKAP1 (NCK associated protein 1)
- FOS (Fos proto-oncogene, AP-1 transcription factor subunit)
- PCM1 (pericentriolar material 1)
- MBNL1 (muscleblind like splicing regulator 1)

Decreased expression (100):
- TMSB10 (thymosin beta 10)
- NPSR1 (neuropeptide S receptor 1)
- TPT1 (tumor protein, translationally-controlled 1)
- CD55 (CD55 molecule (Cromer blood group))
- PTMA (prothymosin alpha)
- VCL (vinculin)
- TPM4 (tropomyosin 4)
- RPL35A (ribosomal protein L35a)
- IER3 (immediate early response 3)
- ATP1B1 (ATPase Na+/K+ transporting subunit beta 1)
- FLNB (filamin B)
- ONECUT3 (one cut homeobox 3)
- S100A6 (S100 calcium binding protein A6)
- RPS24 (ribosomal protein S24)
- RPL9 (ribosomal protein L9)
- SLC35F3 (solute carrier family 35 member F3)
- TFF1 (trefoil factor 1)
- ACTG1 (actin gamma 1)
- FERMT1 (FERM domain containing kindlin 1)
- ANXA2 (annexin A2)
- RPLP2 (ribosomal protein lateral stalk subunit P2)
- RPL34 (ribosomal protein L34)
- ANTXR2 (ANTXR cell adhesion molecule 2)
- CEACAM5 (CEA cell adhesion molecule 5)
- S100P (S100 calcium binding protein P)
- AHNAK (AHNAK nucleoprotein)
- RPS6 (ribosomal protein S6)
- BCAT1 (branched chain amino acid transaminase 1)
- SERPINB1 (serpin family B member 1)
- RPLP1 (ribosomal protein lateral stalk subunit P1)
- RPS27A (ribosomal protein S27a)
- RPS29 (ribosomal protein S29)
- LAMA4 (laminin subunit alpha 4)
- RPS25 (ribosomal protein S25)
- RPL38 (ribosomal protein L38)
- EHBP1 (EH domain binding protein 1)
- RPL37A (ribosomal protein L37a)
- KLK10 (kallikrein related peptidase 10)
- SLC7A11 (solute carrier family 7 member 11)
- GCC2 (GRIP and coiled-coil domain containing 2)
- GRIN2B (glutamate ionotropic receptor NMDA type subunit 2B)
- GREB1L (GREB1 like retinoic acid receptor coactivator)
- RPL26 (ribosomal protein L26)
- KRT19 (keratin 19)
- HMGA1 (high mobility group AT-hook 1)
- RPL31 (ribosomal protein L31)
- DIAPH2 (diaphanous related formin 2)
- HMGB1 (high mobility group box 1)
- TFF3 (trefoil factor 3)
- SERPINE2 (serpin family E member 2)
- ALCAM (activated leukocyte cell adhesion molecule)
- GBE1 (1,4-alpha-glucan branching enzyme 1)
- NALF1 (NALCN channel auxiliary factor 1)
- F3 (coagulation factor III, tissue factor)
- MAML2 (mastermind like transcriptional coactivator 2)
- CSTB (cystatin B)
- RPS8 (ribosomal protein S8)
- CYP3A5 (cytochrome P450 family 3 subfamily A member 5)
- RPL7A (ribosomal protein L7a)
- TNS4 (tensin 4)
- LAMB3 (laminin subunit beta 3)
- SOX4 (SRY-box transcription factor 4)
- MUC17 (mucin 17, cell surface associated)
- MUC5AC (mucin 5AC, oligomeric mucus/gel-forming)
- RNF217 (ring finger protein 217)
- LRRFIP1 (LRR binding FLII interacting protein 1)
- RPS13 (ribosomal protein S13)
- DCBLD2 (discoidin, CUB and LCCL domain containing 2)
- FUT8 (fucosyltransferase 8)
- LSAMP (limbic system associated membrane protein)
- CEACAM6 (CEA cell adhesion molecule 6)
- RPS21 (ribosomal protein S21)
- PHLDB2 (pleckstrin homology like domain family B member 2)
- PDLIM5 (PDZ and LIM domain 5)
- IGFL2 (IGF like family member 2)
- RPS3 (ribosomal protein S3)
- B4GALNT3 (beta-1,4-N-acetyl-galactosaminyltransferase 3)
- BACE2 (beta-secretase 2)
- PLAUR (plasminogen activator, urokinase receptor)
- MAML3 (mastermind like transcriptional coactivator 3)
- RPL19 (ribosomal protein L19)
- RPS12 (ribosomal protein S12)
- BTG1 (BTG anti-proliferation factor 1)
- ANKRD10 (ankyrin repeat domain 10)
- EGR1 (early growth response 1)
- S100A11 (S100 calcium binding protein A11)
- ANXA3 (annexin A3)
- IMMP2L (inner mitochondrial membrane peptidase subunit 2)
- SEMA4B (semaphorin 4B)
- FDPS (farnesyl diphosphate synthase)
- PITPNC1 (phosphatidylinositol transfer protein cytoplasmic 1)
- HNRNPAB (heterogeneous nuclear ribonucleoprotein A/B)
- MYL12B (myosin light chain 12B)
- ARL4C (ARF like GTPase 4C)
- RPL23 (ribosomal protein L23)
- NRN1 (neuritin 1)
- RPS11 (ribosomal protein S11)
- UQCRB (ubiquinol-cytochrome c reductase binding protein)
- GPR39 (G protein-coupled receptor 39)
- EGFR (epidermal growth factor receptor)
